Gene list: CPC006 HCC515 24H-BRD-K60219430-10.0
Species: Homo sapiens
Database: Enrichr library LINCS L1000 Chem Pert
Set type: genes differentially expressed after treatment with a drug or compound
Resource: https://clue.io/

Up-regulated or higher (19):
APOE BATF BCAT2 CBFA2T2 CDHR1 CHRDL1 COPS7B COPS8 DSG2 EAF2 EP400 FXYD5 GNB5 IGHM NAXD NCOA3 NOX4 TCF12 TRIM13

Down-regulated or lower (8):
- AKT1 (AKT serine/threonine kinase 1)
- CCKAR (cholecystokinin A receptor)
- CDKN2D (cyclin dependent kinase inhibitor 2D)
- CEP85 (centrosomal protein 85)
- COPZ2 (coat protein complex I subunit zeta 2)
- CRBN (cereblon)
- ERAL1 (Era like 12S mitochondrial rRNA chaperone 1)
- GRN (granulin precursor)
